Organism: Mus musculus
Source: Enrichr library Gene Perturbations from GEO
Set type: genes differentially expressed after knockdown, knockout, mutation or overexpression of the named gene
Resource: http://www.ncbi.nlm.nih.gov/geo/

Up-regulated or higher (290):
Fabp5, Slc2a2, AI464131, Prodh2, Slc17a2, Pdk1, Gcdh, Acsl1, Rmnd5a, Klf10, Gstt2, Aldh1b1, Acss2, Hadha, Rab9, Ephx2, Zfp395, Acot3, Igf1, Nnt, Igfbp2, Ccs, Uox, Abca8a, Gamt,
Keg1, Gnat1, Acat1, Enpp2, Asgr2, Ceacam1, Idi1, Acaa1b, Hamp, Cyp4f14, Rnf103, Hmgcs2, Egr1, Zscan26, Cryz, Ripor2, Bhmt, Gpr146, Plin5, Hadh, Onecut1, Acad10, Acot1, BC024137, Cyp4a10,
Gdpd3, Pm20d1, Scap, Cyp2d26, Cyp4v3, Mtarc1, Macrod1, Rnf186, Cyp2j5, Hsd3b5, Amdhd1, Sec14l4, Raet1a, Erg28, F11, L3hypdh, Abhd14b, Mid1ip1, Tsc22d1, Dpyd, Reep6, Gde1, Rgs16, Eeig1, Me1, H2-T23,
Vnn3, Hsd3b6, Gulo, Fbp1, Lgals4, Chdh, Iigp1, Ass1, Inhbe, Carmil1, Klkb1, Lcat, Ang, Notum, Dbp, Fmo1, Plpp3, Ca14, Ces3b, Gm8615, Rnase4, Col18a1, Hacl1, Fastkd1, Casp8,
Serpinf1, Cox6b2, Ech1, Hgfac, Retsat, Ehhadh, Ppara, Slc38a3, Cyp2c23, Cfhr2, Acot4, Abcg5, Ces1e, Acad11, Lrp1, Ppargc1b, Ppp1r3c, Scd1, Sirt3, Fahd1, Pcbp4, Etfdh, Hlf, Tstd1, Asic5,
Acads, Abcd2, Slc38a4, Decr1, Kdm2b, Cyp4a31, Nab2, Fads2, Gm3579, Glul, Vnn1, Chac1, Nrep, Susd4, Mtif2, Socs2, Slc25a20, Cfh, Hsd17b4, Sdr42e1, Rhbg, Slc27a2, Sult1b1, Hsd3b3, Hadhb,
Slco1a1, C1s1, Pbld1, Apoc2, Dsp, Srebf1, Apob, Zfp871, Rdh9, Cyp8b1, Rdh16, Pigr, Bbox1, Tob1, Hexb, Dpys, Slc16a2, Abhd15, Papss1, Adipor2, BC089597, Hsd17b6, Gys2, Aacs, Pank1,
Ugt2a3, Gck, Oat, Ugt3a2, Cyp2c38, Phlda1, Ak4, Hal, Lpin1, Enpep, Zfand6, Aldh3a2, Dipk2a, Tlcd2, Angptl3, Cpt1a, Rab30, GM3601, Abhd1, Afm, Eci2, Dedd2, Aspdh, Fasn, Tmed5,
Acadm, Cpt2, Ropn1l, Slc25a22, Hao1, Slc22a5, Rcl1, Pigp, Gpam, Paqr7, Pex26, Ctse, Gns, Serpina3m, Plin2, Pipox, Qpct, Acox1, Dmac2, Fkbp5, Hsd3b2, Paics, Fbxo31, Gsto1, Nampt,
Cyp4a14, Cyp2b9, Usp2, Hyi, Cd36, Scarb1, Mgll, Acot12, Aqp4, Sardh, Rnf128, Bnip3, Abcb4, Cap1, Pex11a, Phyh, Hsdl2, Ngef, Foxq1, Ifi202b, Nudt7, Crot, Cyp2c39, Hamp2, Hyal1, Slc22a7,
Acadvl, G0s2, Suox, Rab5c, Ldha, Grpel2, Fabp1, Prxl2b, Pbld2, Iah1, Hmgcs1, Txnip, Ces1f, Hsd17b11, Clec2d, Aox3, Bckdhb, Cldn2, Itih3, Hsd11b1, Lipc, Cpox, Ugt3a1, Mmd, Fgf1,
Adi1, Elovl5, Slc16a7, Oplah, Xylb, Acsm3, Erdr1x, Cat, Pglyrp2, Igfals, Arsa, Rtn4, Acaa2

Down-regulated or lower (310):
2510009E07Rik Abcc2 Abcc3 Ackr3 Acnat2 Adss1 Agxt Ahr Akr1b1 Akr1b7 Akr1d1 Alas1 Aldh1a7 Ammecr1l Ankrd33b Anpep Anxa1 Por Arl6ip5 Asns Aurka BC021614 Birc5 Bkgd Bst2
C6 Ca8 Caskin2 Casp3 Cbr1 Ccl9 Ccn4 Ccna2 Ccnb1 Ccnb2 Cd14 Cd52 Cd5l Cdc20 Cdc34 Cdk1 Cdk18 Cds2 Cenpa Cenpk Cep85 Cers2 Ces2a Ces2c Chd1l
Chid1 Ckap2 Cks1b Clptm1l Cnmd Csad Ctss Cxcl14 Cybb Cyp17a1 Cyp1a2 Cyp26a1 Cyp2b10 Cyp2c29 Cyp2c37 Cyp2c50 Cyp2c54 Cyp2c55 Cyp2c65 Cyp2d9 Cyp4f15 D17H6S56E-5 Dad1 Dapk2 Dct
Ddit4 Dio1 Crp Dtymk Dusp1 Dynll1 Dysf Ect2 Edem2 Egln3 Elovl1 Elovl3 Entpd5 Ephx1 Ercc3 F2r Fads1 Fdx1 Fez2 Fhit Fmo5 Fst Gadd45a Gadd45b Gdf15
Ginm1 Gm2a Gm6788 Gm8203 Gmnn Gna14 Gorasp2 Gpx7 Gsta1 Gsta4 Gstm1 Gstm2 Gstm3 Gstm4 Gstt1 Gstt3 Gsr H2ac23 H2ax H2az1 Hprt1 Hsd17b13 Hsd17b2 Hsp90aa1 Hspa1b
Hspa4l Hspa5 Hspb1 Hunk Icam1 Ifi27l2b Ifi47 Ifna9 Ikbke Il1r1 Inmt Insig2 Jun Kcnk1 Kif20a Krt18 Krt4 Krt8 Krtcap2 Lamtor1 Larp1b Lcn2 Lect2 Lgals1 LOC100504949
Lpl Lratd1 Lrrc59 Lsm10 Lsm8 Lyz2 Mad1l1 Mad2l2 Map2k1 Mast2 Mcm2 Mcm5 Mcm6 Mcm7 Meig1 Mical1 Mki67 Atr Moxd1 Mpeg1 Mrap Msh6 Nans Ncald Ncapd2
Ndrg1 Nebl Nedd9 Nherf1 Nme1 Noct Nqo2 Nr1i3 Nrg4 Orm3 Ormdl3 Ostc P2rx4 Papss2 Pbk Pcna Peg3 Pgap2 Pgd Picalm Pla2g12a Pnliprp1 Pola1 Pole Ppm1m
Ppp1cc Ppp4r1 Prg4 Prom1 Prss8 Prune1 Psmd8 Psmg2 Ptgr1 Ptp4a1 Pygl Rapgef4 Rarb Rbbp8 Rbp1 Reep5 Rpl22l1 Rpn1 Rpn2 Rrm2 S100a10 S100a11 Saa3 Sat1 Sdf2l1
Sec11c Sec61a1 Sec61b Sec61g Selenbp1 Selenoh Serp1 Serpina6 Setd4 Sgk1 Sgpl1 Spp1 Sh3bgrl3 Shcbp1 Slc13a2 Slc15a4 Slc22a1 Slc23a1 Slc23a2 Slc25a37 Slc25a51 Slc35b1 Slc50a1 Slco1a4 Smc2
Smo Smpd2 Smpd3 Spcs2 Sprr1a Spryd7 Srm Srp19 Srxn1 Ssr1 Ssr2 Ssr3 St3gal1 Stbd1 Steap4 Stk25 Stmn1 Sult1c2 Sult1d1 Sult1e1 Sult3a1 Tagln2 Tcf19 Tfrc Tgds
Tgfbr2 Tgm2 Thrsp Tie1 Timm8a1 Tk1 Tmed3 Tmem53 Tmx1 Tnfaip2 Tnfrsf12a Tnfrsf19 Tpm4 Tsku Ttk Ttc39b Tuba1b Tuba8 Tubb2a Tubb5 Tubb6 Txndc5 Tyrobp Ube2c Ugdh
Ugt2b1 Ugt2b34 Ugt2b37 Ugt2b38 Uhrf1 Unc13b Vim Vps37b Rad51 Ybx3

Gene list: Nr1i3 KO mouse GSE40120 sample 3066
Study: GSE40120
